Organism: Homo sapiens
Source: Enrichr library LINCS L1000 Chem Pert
Set type: genes differentially expressed after treatment with a drug or compound
Resource: https://clue.io/

Up-regulated or higher (107):
AAMDC, ABCG1, ABHD4, ACSL1, AKIRIN1, AMOTL2, AREG, ATP1B1, ATP6V1A, BAZ2A, BBX, BCL6, BNIP3L, CD59, CD9, CEMIP2, CPD, CPNE3, CTSB, CYTH1, DAB2, DHCR24, DMAC2L, DNAJC6, DUSP6,
EGR1, ENAH, ENTPD4, ERBB3, FDFT1, FHL1, FNDC3B, GABARAPL1, GAS6, GDPD5, GLUL, GRN, GULP1, H1-2, H2AC6, H2BC12, H2BC12L, H2BC21, H2BC5, HBP1, HECA, HMGCR, ID2, INSR, ITGA6,
KTN1, LGMN, LITAF, LPIN1, LRP10, MAP1LC3B, MAPT, MARCHF6, NFE2L2, NPC1, NPIPB3, OGT, PALLD, PAPSS1, PAWR, PCK1, PCYOX1, PIM1, PLA2G15, PLEKHB2, PXDN, RB1CC1, RBP4, RRAGC, RRAGD,
RSRP1, SAT1, SCD, SCPEP1, SELENOP, SEPTIN10, SERINC1, SERINC3, SF3B1, SH3BGRL, SKAP2, SLC12A2, SOX9, SQSTM1, STX7, STXBP1, TPM2, TSPAN3, TUFT1, TXNIP, TXNRD1, UBXN4, USP9X, VAT1, WASHC4,
WIPI1, WLS, XIST, YPEL5, ZBTB18, ZNF160, ZNF91

Down-regulated or lower (179):
SERPINE1, PTMA, LMO4, NREP, CEP55, S100A2, COL3A1, DLGAP5, SPP1, FANCI, RPA2, SPRR2B, DHRS2, CXCL14, KCNJ16, TM4SF1, GINS1, ITK, KYNU, MYLK, GBP1, MDK, PRAME, FABP5, CDKN2C,
C7, APOA2, GUCY1B1, FOSL1, ESPL1, PBK, MSLN, PPIF, GGH, CENPU, PRKCH, COL15A1, MELK, NR2F1, RAD51, SNX10, HILPDA, GAL, RNASEH2A, PRC1, E2F8, MAD2L1, ABLIM1, COL6A3, PLK4,
CKS1B, MLLT11, ASPM, SERPINB2, GIMAP6, ASF1B, RAD23B, COL1A2, KDM5D, COL6A2, SDF2L1, DMD, SERPINA1, CDC20, SAP30, CCNA2, SUV39H1, ICAM3, MCAM, FEN1, C5, MAGEA3, SMC2, POSTN, EFEMP1,
VRK1, SPC25, C1R, IGL, LMNB1, ZWINT, NEK2, APOBEC3B, CCNE1, KIF15, MAGEA12, COL6A1, PEG3, TRIP13, TPX2, S100A4, KRT19, HSPB1, SFN, IL1R2, CDC6, DCN, CD24, YKT6, HMGN2,
PSMB8, LEF1, SHCBP1, RBP1, BIRC5, CENPA, CRIP1, NPTX2, CHST2, RAD54B, LCK, MCM10, FOXM1, DUT, MCM3, CDK1, TYMS, SPARC, KIF4A, EXOSC4, BCHE, VCAN, GBP2, TDO2, MAGEA6,
COL1A1, CDC25B, CDC25A, EZH2, PCLAF, AURKA, CMAHP, NES, FABP7, RFC3, TOP2A, POLE2, RRM2, SKP2, ITM2A, DDX3Y, GINS2, CENPF, UBE2C, HMMR, FBXO5, HOPX, PLK1, CHI3L2, VAV3,
TGFBI, NID1, CCNB2, CXCL8, CD93, SOX4, KIF11, S100A7, DTL, MKI67, IL1RN, MGP, KIF18B, GLDC, KIF20A, CADM1, PTTG1, LCP2, S100A9, CDKN3, CSTA, C1S, RFC5, HSPA8, BRCA1,
ANO1, IARS2, SFRP1, PRKCB

Gene list: LJP005 HEPG2 24H-TG-101348-10
